Organism: Homo sapiens
Source: Enrichr library Gene Perturbations from GEO
Set type: genes differentially expressed after knockdown, knockout, mutation or overexpression of the named gene
Resource: http://www.ncbi.nlm.nih.gov/geo/

Up-regulated or higher (349):
ABCA1 ABCC4 ABHD3 ACBD3 ACE2 ACOT4 ADAMTS1 ADM AGAP1 ALCAM ALDH2 ALKBH6 ALPL AMD1 ANKRD13C ANKRD33 ANXA5 AP1S1 AP1S2 APLP2 APP ARCN1 ARHGEF3 ARHGEF5 ARL4D
ARRDC4 ASS1 ATOSA ATP1A1 ATP1B1 ATP6V0E1 ATP6V1A ATXN7L3 B4GALT4 BIN1 BNIP3 BPNT2 BTG2 C19orf33 C1orf52 C1S CA12 CA2 CA8 CACHD1 CALM1 CALU CASK CAVIN1 CBLB
CCN2 CCNJL CD24 CD33 CD44 CD83 CDH2 CDK19 CDKN1A CEBPD CILP CITED4 CMBL COG6 COL4A1 COQ10B COQ8A CRABP2 CRACDL CROT CST3 CTH CTSD CXXC5 CYB5R2
CYP26B1 CYP2C18 DAPK1 DCAF6 DDIT3 DDIT4 DENND5B DERL1 DESI2 DGKB DGLUCY DHRS2 DHRS3 DLX5 DNAJB9 DPCD DRAM1 DUSP1 DUSP16 DUSP5 EGR1 EGR2 EHD4 ENC1 ERLEC1
ERVMER34-1 EXT1 FAM107B FAM217B FAM222B FAM43A FAT1 FBXO28 FLNB FLNC FLRT3 FNBP1 FOLR1 FOS FOSB FRAS1 FSTL1 FTH1P3 GAB2 GADD45A GALNT1 GBE1 GCNT1 GCNT3 GDF15
GFPT1 GLG1 GLRX GLS GNAQ GOLGA5 GPX3 GRAMD2B GRPR H1-2 H2AC18 H2AC6 H2BC12 H2BC5 HCST HEG1 HKDC1 HLA-DMA HLA-DMB HM13 HOXA5 HSD17B11 HSPB8 HTATIP2 ICAM2
INPP4B INTS6 IRS2 ISCU ITGB8 ITPK1 JUN KCNJ2 KDELR2 KDELR3 KRT19 LBH LGALS3BP LNPEP LPIN1 LRRC31 LTBR LYPD6B MANSC1 MAP1A MAP1LC3B MAP4K3 MBNL2 MBOAT1 MED4
MEOX1 MFGE8 MICALL1 MKNK2 MKRN1 MMP28 MPC1 MPC2 MPZL1 MRAS MRS2 MSN MXD1 MXD4 MYBPHL MYL4 MYO5A MYOM1 NABP1 NCOA7 NDFIP2 NDRG1 NDRG4 NELL2 NETO2
NEU1 NPAS1 NRG1 OGFRL1 OPTN OTOF PABPC1 PABPC4 PBX1 PDE3A PDGFD PEG10 PGM3 PHF14 PHLDA1 PHTF1 PLCE1 PLK2 PLOD2 PLTP PPP1R14A PPP1R15A PPP2R5A PRKX PROCR
PRODH PROS1 PRR5 PRUNE2 PSAP PTGER2 PTGES PTPRJ PUS7L PYGB QPRT RAB15 RAB17 RAB3IL1 RAB40B RAP1GAP RASL11B RCN1 RDH10 RGS10 RGS2 RNASEL RND3 RNF13 RNF19B
RPPH1 RYBP S100A16 S100Z SACK1H SASH1 SCGB1D2 SCGB2A1 SCIN SEC61A2 SERPINH1 SERTAD1 SESN1 SETD9 SGK1 SH3BGRL3 SH3D19 SH3GLB1 SH3RF2 SHROOM3 SLC16A10 SLC2A1 SLC35D2 SLC35F5 SLC44A3
SLC9D1 SMIM14 SNAR-A1 SNORD13 SOS1 SOST SOX4 SPAG9 SPATS2L SPP1 SSR1 SSU72 ST6GAL1 STAT2 STING1 STK38 SUCLA2 SURF4 SWI5 SYBU TCEA3 TDO2 TFCP2L1 TGFBR2 THBS1
TIGAR TIMP2 TLCD1 TLN2 TM9SF2 TMED10P1 TMEM158 TMEM263 TMEM45A TMF1 TMOD1 TMTC1 TNFRSF12A TNFSF9 TNNC1 TOB1 TRIB1 TRNP1 TRPC6 TSPAN13 TSPAN9 TUBB3 TUBB4A UBE2D4 UBE2E2
UBE2H UBE2K UGT2B7 USP46 UST VAPA VASN VCAN VLDLR VPS4B WASF3 WASL WBP1L WDR47 WIPI1 WLS WNT7B WWC1 WWTR1 XPR1 YPEL5 ZBTB4 ZFP36 ZSWIM6

Down-regulated or lower (251):
ACAD9, ACADM, ACTA2, ACTG2, ACTR1A, AFG3L2, ALDH3A2, ANGEL2, ANKRD28, APOC1, ARIH2, ARL14EP, ARL2, ARPIN, ARPP19, ASPM, AURKA, B2M, BIRC5, BOLA3, BTBD3, C12orf76, C22orf39, C8orf33, CAND2,
CCNB2, CCP110, CDC20, CDC23, CDC45, CDC50A, CDT1, CENPK, CENPM, CENPT, CEP55, CLEC2D, CNN1, COMMD2, COX20, CRIP2, CSTF2, CUL5, CZIB, DBNDD2, DCP1A, DEFB1, DFFA, DHRS11, DNAJC9,
DNPH1, DPH2, DPM3, DTD2, EIF2B1, EIF2B5, ELOVL5, EPS8, EXOC3, EXOSC6, FAHD1, FAHD2B, FAM120A, FANCE, FANCG, FANCI, FDPS, FKBP5, FN3KRP, FSCN1, G3BP1, GINS3, GINS4, GNG10, GNPDA1,
GPT2, GSDMD, GSE1, GTSE1, H3-3B, HAT1, HAUS7, HES4, HES5, HEY1, HEY2, HEYL, HMGCL, HPRT1, HROB, HSD17B8, IDI1, IFT56, IL32, INSIG1, INTS9, ISOC1, ITGB3BP, JPT2, KAT8,
KIF4A, LAS1L, LASP1, LBR, LCN15, LIMCH1, LRRC20, LRRC8B, LRTOMT, LZIC, MANF, MARCKS, MCM7, MED6, MIB1, MIS18A, MIX23, MKLN1, MRPL52, MT1E, MT1F, MT1G, MT1H, MT1M, MTAP,
MTHFD1L, MVD, NASP, NDE1, NQO1, NSF, NSFL1C, NSUN4, NUDT1, NUP37, OIP5, PAF1, PAQR4, PAQR8, PBK, PDE7B, PEX11B, PFAS, PHB1, PHGDH, PIGK, PIGQ, PIGW, PIM2, PIP4P2,
PLAC8, PLK1, PNMA2, POC1A, POLA2, POLE2, POLE3, POLR3G, POLR3K, PPM1F, PPP1CB, PRR11, PRTFDC1, PXMP2, RAB22A, RABGAP1, RAI14, RARA, RCN2, RMI2, RNASEH1, RNF10, RPL15, RPS6KB1, RRAGA,
S100P, SAAL1, SEC23A, SELENOT, SEM1, SF3A3, SH3GL2, SHMT2, SKP2, SLC25A15, SLC25A22, SLC35G1, SLC37A4, SLC66A2, SLC7A1, SMAD5, SMAD6, SMG5, SMIM19, SNRPD3, SNTB2, SP1, SPACA9, SPC24, SPDL1,
SPMIP6, SRF, SRR, SRSF6, SSRP1, STX16, STYX, SUV39H1, TACC1, TAGLN, TDG, TEDC2, TELO2, TFDP1, TICAM2, TIMM10, TIMM8A, TK1, TMEM135, TMEM138, TMEM218, TNRC6B, TPD52, TPM3, TRAK2,
TSR2, TST, TTF2, TUBB2B, UBAC1, UBE2J1, UBE2Q1, UBL4A, USP1, USP10, USP47, VBP1, VCF2, VHL, VMA21, VTA1, WDR4, WDR54, WDR77, WRAP53, XRCC1, YARS1, ZDHHC16, ZDHHC6, ZNF22,
ZNF573

Gene list: IPMK KD human GSE49658 sample 1813
Study: GSE49658
